STAT3 (DataSet_01_334)
Homo sapiens, KnockTF

Method: differential expression after knockdown or knockout of a transcription factor or cofactor; direction is not given

Most changed genes, in the source's order (500):
ALDH1L2, GJA1, B3GALT2, NID1, ACTA2, ITGB3, PSAT1, H2BC15, RTL3, CXCL16, EDN1, S1PR1, TRIM58, SHLD2, UHMK1, SLC24A3, SRPX2, VAT1L, SLC7A11, CTSS, NTN4, TP53INP2, MMP1, FAM91A1, CASD1,
LOC100188947, NPPB, SERTAD4, IRAK1BP1, TMEM98, GPR87, ERLIN1, PIKFYVE, IL2RG, GBP1, TES, PSG2, MAP3K7, COL4A1, KIT, BICD2, CDK14, ACTBL2, CUL4B, NCEH1, ADA, DENND2A, ARSB, HABP4, BMPR1A,
CLDN4, COL1A2, TMEM45A, TNFAIP6, EPHA5, COL3A1, MYO6, PRDX3, IGFBP7, CTR9, HAS2, MT1X, LGR4, H2BC14, EPS15, WFDC21P, STK32B, LOC152225, MED12L, PPP1R3B, TPM4, ATXN1L, COL15A1, SYNPO2, FAP,
MED11, LOC152742, ZNF367, DKK1, IL6R, B4GALT6, STK38, CASP7, DDR1, PSMD5, INHBA, MAMDC2, H2AC21, CPA4, FAM169A, OGFR, SLC2A3, MTPN, TPCN1, CHRNA5, MYOCD, GRB2, NLRP10, NOLC1, TBC1D9,
HECTD2, TMT1B, IRS1, CCDC190, CNIH2, GCNT4, LPP, FAIM2, PALM2AKAP2, DHRS11, LUZP6, SKP2, IL10RB, EIF5A2, UQCRC1, CD22, H4C1, ABCC2, PDE7B, PDE5A, LNP1, H1-3, ALOX5AP, NUP43, JPH2,
DRAM2, CLSTN2, MRPL50, PLCB4, H2BC3, RND2, ARL13B, UCA1, PDCD1LG2, RSBN1, ANGPTL2, ACTG2, FOXP4, SOCS3, CD274, CGNL1, P2RX7, ATP11A, ERMP1, NEGR1, FZD3, COL5A1, ECM2, SNAR-H, VGLL2,
H3C12, DIO2, FAM8A1, TNFSF15, ID1, HOXB7, SAT1, RGS19, FAXDC2, ZBTB41, GLRB, CEMIP, INPP5A, SYT11, CFAP418, HERC3, KRTAP1-5, CDK6, RHOBTB1, ARFGAP3, TRAM1, BAG2, ZC3H6, ARHGAP31, ANKRD11,
GNAO1, STAT3, CD46, TP53INP1, CCNE1, KCNH1, IL1R1, ATP6AP1, SLC39A6, EGR1, CFAP263, PIP5K1A, LIF, IL6ST, SLC39A8, CHRNB1, MTSS2, BNC2, JKAMP, MKNK2, RND3, SLC4A4, FAM32A, NEMP1, DCBLD2,
ARHGAP21, LTBP1, CTAGE11P, HIGD1A, CPEB4, SPAG1, MYBL2, KDM4A, SGCB, MAN2A2, GLIPR1, SVIL, SESN2, WDR35, SH3RF2, RTKN2, XBP1, ATP6V1G3, SERPINB6, GLP2R, STX11, PABPC4L, BLOC1S2, ZDHHC16, DPM1,
FBLN2, PIK3C2A, MTMR4, HEBP2, RUFY2, ANKRD13C-DT, ZNF761, ZNF347, L2HGDH, POPDC1, TPP2, PCYT1B, WDR7, BMP4, ROR1, STK40, VPS25, ITGA5, RALGPS1, SLC41A2, ATXN7L3B, H2AC14, DMXL1, CENPM, H1-1,
ZFHX3, MEST, CDH11, PAN2, SLCO4C1, SELENOW, MYEF2, MT1JP, MIR568, PRUNE1, PLPPR4, HIPK3, H2BC13, CBX1, DKFZP586I1420, GPRC5B, SMO, GLT8D2, PCDHGB2, GLCE, RIPOR2, LOC283299, SRM, NUPR1, NUAK2,
SCD, LOC90246, TXNDC11, LPGAT1, FBN2, SGMS2, NID2, CNN1, KITLG, PIGS, LIG1, CILK1, DUSP3, CTPS2, ZHX2, ALDOC, DNAAF9, NHLRC2, MTX3, DDX60L, HNRNPA1L2, GALNT7, STK26, SNAR-E, KCNMB4,
DDX21, ADRA2A, CA11, SNAI1, UTP3, AKR1B1, GPD1L, ATP11B, CELSR2, MIR503, EPHA4, MT1M, CLNS1A, ENTREP2, SLC20A1, EFNB3, AHR, WBP4, DEGS1, SLC25A13, SH3D19, CTDSPL, ATP2B1, REEP6, PEX19,
HMGN3, AKAP3, IDS, BEST1, LSM1, ERP44, H2AC4, USP34, HIP1, MIR548T, GNB4, ASPHD2, PEX3, ZNF404, WBP11, TAGLN, TMEFF2, DCAF7, ESCO1, SYTL3, FST, PLPBP, F3, OR2W3, LOC729852,
CABCOCO1, ZNHIT3, CCDC69, FAM117B, NPR3, FAM149B1, EIF2AK2, FRAT2, FLVCR1, HTR1B, SLC19A2, EHD3, SLC1A5, SERTAD2, SNORD114-10, KCNK2, SBSN, ADAM22, HPSE, PRDM4, TMEM161B, FBN1, C1QL1, AFF4, BCAT1,
SRSF11, KIF5C, SMAD9, ZFP36L2, DIPK1B, LOC728392, PHC2, KICS2, LOC440028, PTPN22, PLK3, H1-0, CNDP2, CTSW, COPS4, DCDC2, LEPR, ENPP4, C1D, IL11, GLT8D1, RNF122, CDC6, RGS17, POLR3G,
NPAS4, H4C4, KATNAL1, BAZ2B, STEAP3, STYXL1, DLX2, EMSY, SLC25A40, TLE5, REEP2, RARS2, LOXL3, SNAR-B1, BTG4, EXPH5, POLR1G, LOC727896, HPS4, LEF1, B3GNT1, RHBDL2, RP2, NUDT19, ANXA10,
ZNF808, CDADC1, ABI3BP, MATN3, C2CD3, SCN1B, NECTIN2, ATCAY, SIAH2, SLC13A3, DEMA1, LRRC8B, GUCY1A2, DAAM1, SNAR-D, CDR2, HHAT, C6orf62, BCL7A, H4C6, SRGAP1, R3HCC1, CXCL8, FCHO2, SLC25A15,
STXBP4, TCP11L1, GFPT2, CNOT6, LRRC49, TRPC4, PSMA1, MVD, FAM180A, LOC100131564, IFI30, ULBP2, SLC12A7, SNAR-G2, TPM2, PRR11, SUCLA2, ZCCHC2, RRP1B, PIGU, VCAM1, H2BC6, TRUB1, LACTB2, JARID2,
SELENOT, H3C1, PTGES2, PYGL, PAPPA2, DYNC2LI1, TMEM65, ARF1, ERI2, SERTAD1, PCF11, HECA, POLQ, FBXO36, ACTMAP, ZSWIM4, MMP9, TSNAX-DISC1, JMY, GFPT1, RAB11FIP2, TSPAN33, POLR2D, CPSF4, PIK3R1
